# Down-regulated Genes In Hippocampus Of CBP KO Mice GSE107613

Organism: Homo sapiens
Source: Enrichr library HDSigDB Human 2021
Set type: gene signatures collected for Huntington's disease research
Resource: https://www.hdinhd.org/

Genes (25):
- ANO3 (anoctamin 3)
- CA12 (carbonic anhydrase 12)
- CAMK1G (calcium/calmodulin dependent protein kinase IG)
- CAMKK2 (calcium/calmodulin dependent protein kinase kinase 2)
- CREBBP (CREB binding lysine acetyltransferase)
- CTXN2 (cortexin 2)
- ERVFRD-1 (endogenous retrovirus group FRD member 1, envelope)
- FXYD7 (FXYD domain containing ion transport regulator 7)
- GPD1 (glycerol-3-phosphate dehydrogenase 1)
- IGFBP4 (insulin like growth factor binding protein 4)
- MNDA (myeloid cell nuclear differentiation antigen)
- PANTR1 (POU3F3 adjacent non-coding transcript 1)
- PENK (proenkephalin)
- PRDM5 (PR/SET domain 5)
- PYHIN1 (pyrin and HIN domain family member 1)
- RASD1 (ras related dexamethasone induced 1)
- RGS14 (regulator of G protein signaling 14)
- RGS4 (regulator of G protein signaling 4)
- SCNN1A (sodium channel epithelial 1 subunit alpha)
- SERPINA3 (serpin family A member 3)
- SPINK8 (serine peptidase inhibitor Kazal type 8 (putative))
- STAC2 (SH3 and cysteine rich domain 2)
- SV2C (synaptic vesicle glycoprotein 2C)
- TDO2 (tryptophan 2,3-dioxygenase)
- TRPC6 (transient receptor potential cation channel subfamily C member 6)

Study: GSE107613
